# isoetarine-2711

Organism: Homo sapiens
Source: Harmonizome dataset CMAP Signatures of Differentially Expressed Genes for Small Molecules
Set type: small molecule perturbation
Association: gene-small molecule associations by differential expression of gene following small molecule perturbation
Measurement: gene expression by microarray

Increased expression (100):
- KANSL1L (KAT8 regulatory NSL complex subunit 1 like)
- CYP26B1 (cytochrome P450 family 26 subfamily B member 1)
- KIDINS220 (kinase D interacting substrate 220)
- SPTLC2 (serine palmitoyltransferase long chain base subunit 2)
- MYBL1 (MYB proto-oncogene like 1)
- KIFC3 (kinesin family member C3)
- FOSL2 (FOS like 2, AP-1 transcription factor subunit)
- TAC3 (tachykinin precursor 3)
- NPAS2 (neuronal PAS domain protein 2)
- DPY19L1 (dpy-19 like C-mannosyltransferase 1)
- FTH1 (ferritin heavy chain 1)
- SCAND2P (SCAN domain containing 2 pseudogene)
- CLEC2D (C-type lectin domain family 2 member D)
- TMEM51 (transmembrane protein 51)
- PRB4 (proline rich protein BstNI subfamily 4)
- GPR161 (G protein-coupled receptor 161)
- CHN2 (chimerin 2)
- IL1R1 (interleukin 1 receptor type 1)
- ERN1 (endoplasmic reticulum to nucleus signaling 1)
- CDO1 (cysteine dioxygenase type 1)
- RASAL1 (RAS protein activator like 1)
- MEF2C (myocyte enhancer factor 2C)
- FTH1P5 (ferritin heavy chain 1 pseudogene 5)
- THBS1 (thrombospondin 1)
- GPR183 (G protein-coupled receptor 183)
- CIB2 (calcium and integrin binding family member 2)
- DNAH17 (dynein axonemal heavy chain 17)
- FOXC1 (forkhead box C1)
- RASAL2 (RAS protein activator like 2)
- CCL20 (C-C motif chemokine ligand 20)
- CTSL (cathepsin L)
- CEP41 (centrosomal protein 41)
- SIT1 (signaling threshold regulating transmembrane adaptor 1)
- ZNF205 (zinc finger protein 205)
- SEMA6B (semaphorin 6B)
- PLA2G7 (phospholipase A2 group VII)
- EXTL3 (exostosin like glycosyltransferase 3)
- ANXA2P2 (annexin A2 pseudogene 2)
- SAT1 (spermidine/spermine N1-acetyltransferase 1)
- TFAP2C (transcription factor AP-2 gamma)
- GLI3 (GLI family zinc finger 3)
- DOCK4 (dedicator of cytokinesis 4)
- BFSP2 (beaded filament structural protein 2)
- GRK5 (G protein-coupled receptor kinase 5)
- CTSF (cathepsin F)
- PPP2R3B (protein phosphatase 2 regulatory subunit B''beta)
- FNTB (farnesyltransferase, CAAX box, subunit beta)
- FAM13A (family with sequence similarity 13 member A)
- KYNU (kynureninase)
- SNPH (syntaphilin)
- STAT2 (signal transducer and activator of transcription 2)
- H3C8 (H3 clustered histone 8)
- AOAH (acyloxyacyl hydrolase)
- PLCD1 (phospholipase C delta 1)
- ACKR1 (atypical chemokine receptor 1 (Duffy blood group))
- CREM (cAMP responsive element modulator)
- HLA-DRA (major histocompatibility complex, class II, DR alpha)
- CSRP2 (cysteine and glycine rich protein 2)
- CDKN1C (cyclin dependent kinase inhibitor 1C)
- PBX2 (PBX homeobox 2)
- HOXC10 (homeobox C10)
- VPS9D1 (VPS9 domain containing 1)
- ENTPD1 (ectonucleoside triphosphate diphosphohydrolase 1)
- CD1A (CD1a molecule)
- CHRNA6 (cholinergic receptor nicotinic alpha 6 subunit)
- BRF1 (BRF1 general transcription factor IIIB subunit)
- RANBP3 (RAN binding protein 3)
- FBXL7 (F-box and leucine rich repeat protein 7)
- SIGLEC7 (sialic acid binding Ig like lectin 7)
- IFT27 (intraflagellar transport 27)
- ARL4C (ARF like GTPase 4C)
- SDC2 (syndecan 2)
- TRIM62 (tripartite motif containing 62)
- CD86 (CD86 molecule)
- CYTH1 (cytohesin 1)
- TNC (tenascin C)
- AGPAT4 (1-acylglycerol-3-phosphate O-acyltransferase 4)
- DUSP4 (dual specificity phosphatase 4)
- EPHB3 (EPH receptor B3)
- ISG20 (interferon stimulated exonuclease gene 20)
- ST7L (suppression of tumorigenicity 7 like)
- AXL (AXL receptor tyrosine kinase)
- PNOC (prepronociceptin)
- LILRA2 (leukocyte immunoglobulin like receptor A2)
- A1CF (APOBEC1 complementation factor)
- GNLY (granulysin)
- COL9A3 (collagen type IX alpha 3 chain)
- FADS3 (fatty acid desaturase 3)
- DNASE2 (deoxyribonuclease 2, lysosomal)
- PLSCR1 (phospholipid scramblase 1)
- SIPA1L1 (signal induced proliferation associated 1 like 1)
- TMEFF1 (transmembrane protein with EGF like and two follistatin like domains 1)
- CD38 (CD38 molecule)
- RPS6KA6 (ribosomal protein S6 kinase A6)
- SH3TC1 (SH3 domain and tetratricopeptide repeats 1)
- NR4A3 (nuclear receptor subfamily 4 group A member 3)
- BCL6 (BCL6 transcription repressor)
- CEMIP2 (cell migration inducing hyaluronidase 2)
- CYP2C9 (cytochrome P450 family 2 subfamily C member 9)
- KIF24 (kinesin family member 24)

Decreased expression (99):
NOC4L, MUL1, DEFB1, FOXRED2, RBM15B, NOCT, SPINK2, H2AC13, METTL16, LY6E, ARID5A, RAB3IL1, PRSS12, COLGALT2, CRYGC, USP36, RNF144A, NUBPL, EIF5A2, STX17, MRTO4, TERT, CARD9, VPS50, EEF2KMT,
SCGB2A2, USB1, NAG18, SLC12A5, NDE1, PDK4, FRS3, ARMCX4, KHDRBS3, USP6NL, NIPAL2, MYBBP1A, PREX2, LRFN4, TBC1D30, DSPP, RNF126P1, RNPEPL1, PDE12, PKD2L2, MAP3K1, BPHL, ALG12, SLC25A23, SLC38A12,
SEMA3G, TTC27, ZNF276, SULT1B1, GPC3, HCAR3, CHST7, ELP6, BBC3, NTSR1, BAHCC1, EIF2B3, PPM1H, TFAP4, GIPC1, NCALD, ANKRD40, REC8, ISOC2, OR2F1, CCDC86, VASH2, PPP1R3C, SLC8B1, LAMP5,
ITGA2, NEUROD4, DOC2A, SMYD5, POM121, LRP5, JMJD4, SPTLC3, HDAC9, LTBP3, STRN4, IMPDH1, RANBP17, KLF1, UBIAD1, TSC22D4, GRIP2, LRP3, CORT, BATF3, RRP9, NBEA, ZNF76, SLC2A6
